CPC006 HEC108 6H-auranofin-10.0
Homo sapiens, Enrichr library LINCS L1000 Chem Pert

Set type: genes differentially expressed after treatment with a drug or compound
Resource: https://clue.io/

Up-regulated or higher (50):
PRCP, GJB3, ARHGAP35, GOSR1, REG1CP, HSPH1, ZNF586, HLF, UBQLN2, HTATSF1, BECN1, HNF4G, C5, ELAC2, PTK2B, PAIP1, EN1, C11orf71, AKAP8L, PHGDH, CLPX, NR0B2, DICER1, CD8B, NPBWR2,
CDADC1, NPRL3, LAP3, EPS8, MBNL1, AKAP9, HSP90B1, CAT, CD44, MELK, NR0B1, BCLAF1, BSPRY, PMP22, CCL25, CALM3, RERE, JPT2, NABP1, GLP2R, ARHGEF3, ST6GAL1, CCDC59, ANKRD36BP2, EDEM3

Down-regulated or lower (17):
ATF6 ARID5B CHST7 SKIC2 ABCA6 CDC25B RB1 COMMD4 DPT CDY1 HLA-DRB6 APOA1 TOP2A JMJD6 DSP CNOT4 AGPAT1
